Organism: Homo sapiens
Source: Enrichr library LINCS L1000 Chem Pert
Set type: genes differentially expressed after treatment with a drug or compound
Resource: https://clue.io/

Up-regulated or higher (118):
JMJD6, MMP7, SMAD7, BEX1, ZNF91, PLEKHO1, CCNL2, PSMB8, GADD45A, ASCC3, APBA2, LGALS8, NBPF10, ID2, MKNK2, TUBB2B, IFNGR1, GBP2, ZBTB43, GPX1, RLF, PCBP2, FEM1B, DDX3Y, MIR22HG,
WT1, RBP1, FOSL1, MAOA, GATA3, RNF128, IER5, DHRS2, RBM39, CYLD, ALDH1A3, ANKRD10, CLEC2B, TMOD1, FOXJ3, MAFB, TRAK1, N4BP2L2, ABCC3, JMJD1C, IGFBP3, CSNK1D, RPL28, NAV2, CST1,
APPBP2, PVALB, ATP2A2, MAP1B, TRIO, SNX6, GOLGA8H, MT1E, LAMB3, SPRY2, UFM1, SPINK1, DDX52, KHDC4, SAMD4A, ABAT, RNMT, AKAP17A, SESN1, PRRC2C, CHERP, SH3GLB1, MAP1LC3B, BAG5, AKAP8L,
IRS2, TIMM22, MAST4, ZNF24, LAMC2, ADO, SELENOP, GOLGA8A, TSC22D3, YTHDF1, FBN2, AREG, VCL, TAP1, CSGALNACT2, DDIT4, RBM25, DUSP7, TBX3, EGFR, SAP18, LUC7L3, SPATA20, RSL1D1, CDC14B,
TIMP3, SRRM2, SULF1, RALGDS, CCND2, FHL2, SERPINB2, SCG5, SPRR1B, SMAD3, PER2, EIF1AY, HLA-E, PTX3, AKAP8, DKK3, FJX1, GSDME

Down-regulated or lower (91):
ACLY, ALDH1A2, ANPEP, AQP3, ARL3, ARMCX2, ARPC1B, ATP1B1, CALR, CASP7, CCNA2, CCT7, CD47, CD55, CDC25A, CDC6, CDK1, CENPU, CLDN3, COL3A1, COL9A3, CXCL12, CYP1B1, DECR1, DLGAP5,
ECT2, ENO1, EPB41L2, FADS1, FSTL1, GINS2, GSTO1, GTF2A2, H2AZ2, H2BC8, HAPLN1, HOXC6, HPRT1, HSPA8, IDH2, IFITM3, IMPA2, JADE2, JCHAIN, KDELR3, KIF20A, KMO, LAPTM4B, LBR, LMNB1,
LTF, LXN, MCM6, MSH2, NAT1, NDC80, NQO2, ODC1, PAPSS2, PBK, PCCB, PCM1, PIN1, PLK1, PLXND1, POLE2, PPA2, PPIC, PSIP1, PSMG1, PTGDS, RAB25, RANBP1, RGS13, RRM2,
SKIC8, SPC25, STAMBP, SUMO3, SYNGR1, TACSTD2, TAGLN2, TMEM176A, TMPO, TPBG, TRMT5, TUBB, TUBB4B, TUSC3, VAT1, ZDHHC6

Gene list: LJP006 MCF7 24H-A443654-0.37
